Organism: Mus musculus
Source: Enrichr library RNAseq Automatic GEO Signatures Mouse
Set type: genes differentially expressed between conditions of a GEO RNA-seq study

Up-regulated or higher (250):
Zfp3, Adrb2, Kat6a, Fbxw7, Stard4, mt-Nd6, Pdp1, Syde2, Gm8108, Icam1, Gm2237, Scimp, Arglu1, Gm9027, Igkv15-103, Ubl7, Tsc22d3, Lypd6, Pkd2, Ccdc15, mt-Cytb, Zfp740, Gm8752, Wdr55, Pnpla8,
Zfp790, Zrsr2-ps1, Gm29036, Tnfaip3, Klf12, Mbtps2, Htr2a, Zfp607a, Utp23, Acod1, Pfkp, Rmnd5a, Zfp963, Castor2, Mtrnr2l7, mt-Atp8, Sec23a, Lrrc3, Tmem51, Rap2b, Cul5, Wsb1, Smarca5-ps, Adgrg4, Zfp322a,
mt-Nd4, mt-Nd5, Zfp101, Morc4, Rnf11, Mcfd2, Surf2, Mgam, AC139131.1, Haspin, Gm12057, Cdc40, Zfp688, Abtb2, Rasgef1b, Ighv7-1, Mlf1, Dnm1l, Cd69, Gpcpd1, Lamb3, Pus3, Tlr2, Cd74, Gbp7,
Echdc3, Plekha6, Btg1, Wdr20, RP23-220F20.2, Gvin-ps2, Gm15791, Fam221b, Eda, Morn4, Zfp318, Igll1, Tomt, Skil, Eno3, Atp6-ps, H2-Aa, Kat14, Zfp820, Rlim, Lrrc14, Ppbp, Zbtb10, Zcchc4, Zer1,
Ankrd33b, Zfp472, Hps5, Rbl1, Zfp62, Scarb2, Gm29216, Anpep, Tmem108, Zranb2, mt-Nd2, Igkc, Tgoln1, Cd7, Hddc3, Aox4, Trim68, Cdc50a, Dsn1, Mettl21a, Nrp2, Bnip3l, Gm16107, Kdm1b, Kntc1,
Mpped2, Srsf1, Tut4, Obi1, Arid4a, Pyurf, Nfkbiz, Zfp672, BC068281, Msantd2, Zc3h12a, Tmtc3, Rabggtb, Ceacam1, Yipf6, Grk3, Ndufaf7, Parp9, Pfkfb2, Zfp696, Rcn2, Krt80, Ing5, Brca1, Gpatch1,
Zfp397, Tefm, GM21958, Rmdn3, Itgb2, Sla2, Cnr1, Klhl11, Tmem102, mt-Co1, Zfp72, Phlda1, Rnf20, Cbarp, Rad52, Cyld, Klhl28, Pnisr, Jcad, Mad2l1, Prss16, Gm29609, Nanp, Cebpe, Gdf15,
Zbed6, Zfp808, Lhx6, Gm8783, Fbxl4, Pde3b, Smim13, Ticam2, Dkc1, Atg9b, Zfp677, Tnf, Nfkbia, Pira2, Ccdc126, Icosl, Brdt, Pcdhgb1, Bhmt2, Hccs, Slc2a6, 2900026A02Rik, Adhfe1, Tnfrsf13b, Trim6,
Gm15801, Arrb1, Adam17, H3c14, Zdhhc15, Zdhhc21, Rnf227, Zfp595, Rab3ip, Hnrnpdl, Clip3, Top3b, Tbc1d32, Cdca5, Fbxo43, Wdr90, Map1b, Gmpr2, Rab14, Ccl3, Plod1, Prim1, Ralgapb, Zfp516, Gm15481,
Clec4e, Gm15560, Zfp866, Map3k14, Rgs1, Faah, Gm14326, Mfsd8, Ier3, Zfp566, Cxcl10, Wfikkn2, Rom1, Cenph, Sertad3, Ptges3-ps, Gm6501, Gm10521, Numbl, Usp2, Gm26587, Osbp, Ypel5, Dennd2c, Zfp994

Down-regulated or lower (250):
Abca3, Abhd12b, Actb, Adam4, Adcy6, Akna, Aldh8a1, Amd2, Angpt2, Anxa11, Ap5b1, Arhgap18, Atg101, Atp6v1f, Axin2, B330016D10Rik, B3galt2, Bacc1, Baiap2l1, Bcl7b, Bcl7c, Bicra, Bola2, Boll, Bsg,
Bst2, Camk2a, Card19, Ccnb2, Chil5, Chrnb4, Chst11, Cldnd2, Coa3, Cog4, Cops9, Cox19, Cplx2, Cpt1b, Crybg3, Csad, Cst3, Ctdsp1, Daam2, Ddb2, Dhrs7b, Dhrsx, Dmpk, Dvl2, E030024N20Rik,
Ecscr, Emilin2, Endog, Epha4, Epsti1, Exosc5, Fgd1, Fgd2, Fto, Gab2, Gata2, Gm10123, Gm10985, Gm12481, Gm12960, Gm13511, Gm13535, Gm13665, Gm13899, Gm14371, Gm14740, GM15662, Gm15807, Gm15951, Gm16074,
Gm16236, Gm17952, Gm19427, Gm21742, Gm2420, Gm28557, Gm37493, GM42641, Gm4332, Gm43596, Gm5559, Gm6136, Gm6206, Gm7336, Gm7536, Gm9794, Gm9843, Gpat3, Gpr22, Gse1, Gvin-ps4, H2ac10, H2ac13, H2ac20, H2ac22,
H2ax, H2bc12, H2bc13, H2bc14, H2bc18, H2bc24, H2bc6, H2bc9, H3c13, H3c15, H3c2, H3c6, H4c11, H4c4, Hebp1, Hibch, Hint1, Hlcs, Hps1, Htr2b, Ighv1-55, Igkv12-89, Il12rb2, Insyn2a, Ints11,
Jag2, Jak3, Kif13b, Kifap3, Klf16, Lamtor2, Lars2, Ldb1, Lmo7, Lrtm2, Lsm4, Mad1l1, Man2b2, Map3k11, Map3k6, Mcm3ap, Med16, Med28, Mlf2, Mospd3, Mrc1, Mrm3, Mrpl12, Mrpl37, Mrpl42,
Mrps11, Nacc1, Ndufa11, Nedd8, Nfam1, Nos1ap, Nt5dc2, Nudt12, Omd, Ost4, Pabpc4l, Pabpn1, Pcyt2, Pex39, Pfdn1, Phc2, Pi4k2a, Pik3r6, Pin4-ps, Pkn1, Polr1b, Polr2g, Pou1f1, Prkn, Ptpn18,
Ptprcap, Pura, Rab3a, Rab4a, Rab8a, Ranbp1, Rap1b, Rapsn, Ren1, Renbp, Rin3, Ripply3, Rnasek, Rnf125, Rnf181, Rnf187, Rnf31, Rpl15-ps3, Rpl22, Rpl29, Rpl41, Rplp1, Rplp2, Rps16, Rps18,
Rps19bp1, Rps27, Rps27a, Rps27rt, Rps28, Rps6-ps4, Rtn3, S100a11, Scap, Scly, Selenok, Serf1, Slc25a23, Smarcd3, Smyd3, Snrnp27, Snrpd2, Srd5a1, Srprb, Stx18, Styx, Sufu, Sycp1, Tagln2, Tbxa2r,
Me1, Tcf3, TCTE3, Tedc1, Tet3, Tfb2m, Tlcd3a, Tlcd4, Tlnrd1, Tm4sf20, Tmed2b, Tmem109, Tmem160, Tmem9b, Trappc6a, Ube2d1, Ugt1a5, Wfdc18, Ywhag, Yy2, Zfat, Zfp277, Zfp526, Zfp574, Zfpm1

Gene set: Hspc Cell-Intrinsic Innate Lps GSE142560 1
Study: GSE142560
